Silenced gene: GLUD2
Species: Homo sapiens
Database: CM4AI KOLF21J CRISPRi Gene Perturbation Atlas, Harmonizome

Up-regulated genes (183):
ACRBP ACTL8 ADAM12 AGR3 AMDHD1 ANKRD2 ANKRD53 ANXA1 ARAF ARL10 ARL14EPL ARSA ART1 ART4 ASB4 ASCL1 B9D2 BAHCC1 BIVM BMP3 BMPER C10orf71 C6orf118 C9orf57 CACNA1S
CALHM2 CCDC159 CCDC195 CD19 CD6 CDC42EP5 CDK11A CDK3 CEACAM21 CFAP107 CHRNB4 CIMAP1D CIMIP6 CLEC4C CMTM5 COPA COX4I2 CPSF4L CSHL1 CTXN2 CYP2A13 DCAF11 DMBX1 DNAAF1 DNAJB13
ECT2 EPHB3 ERICH6 FCER1A FMO2 FNDC7 FOXA2 FRMPD1 GATA3 GBP4 GKN2 GLMN GLYAT GNAI2 GNAT3 GPR12 GPR179 GPRC6A GRM2 H3C13 HAO2 HLF IGIP IL18R1 IL31RA
INA IQCN ITGB1 JCHAIN JSRP1 KCNC2 KCNJ13 KCNJ4 KIF12 KLHL41 KRT16 KRT8 LGALS14 LMOD2 LOC122539214 LOC124904542 LRIF1 LRRC38 LRRC43 LRRC63 LRRC73 LTBP2 LY6L LYL1 MBLAC1
MS4A4A MTHFD2 MUC6 MUCL3 MYMK NACA2 NAP1L3 NAT2 NBPF12 NDST4 NOTUM NPIPA8 NPR3 NXNL1 NYAP1 OLFML1 OR2A5 OR2J3 OVOL3 P2RX6 PCDHGB4 PCK2 PDCD1 PGA5 PGC
PHYHD1 PIH1D2 PLA1A PNPLA1 POMC PRSS50 PSORS1C1 PSORS1C2 RFPL2 RFX6 RGPD3 RGPD5 RGS11 RHOXF2 RIMBP2 RNASE11 RPIA S100A5 SAMHD1 SCNN1G SHC1 SHE SIGLEC11 SLC10A6 SLC17A6
SLC36A2 SLFN11 SMIM14 SMIM17 SMPD1 SPEM1 SPMIP9 ST18 STARD10 SULT1A3 SYNGR4 TBC1D26 TBC1D28 TEX36 TG THAP7 TIGIT TIMMDC1 TM4SF1 TM4SF18 TMPRSS7 TPSB2 TRIM25 TTC22 UBE2D3
UNC93A UPB1 USP26 VAT1L WDR45 ZAP70 ZNF831 ZP2
